# SYNPO2

Organism: Homo sapiens
Source: Harmonizome dataset LINCS L1000 CMAP CRISPR Knockout Consensus Signatures
Set type: gene perturbation
Association: gene-gene associations by differential expression of gene A following perturbation of gene B
Measurement: gene expression by L1000 assay

synaptopodin 2.  (NCBI Entrez Gene Database, 171024)

Increased expression (249):
MAP7, RPS4Y1, PFKL, CXCL14, TSPAN13, FASN, RNASE1, PDGFRL, FRZB, CHN2, KDM5D, ASPN, ADGRF5, PLA2G2A, GREM1, KRT19, GUCY1A1, JCHAIN, RCAN2, COL6A2, LUM, SELENOP, ENPP2, AKR7A2, OLFM4,
REG3A, PCP4, PLS3, INSIG1, DYNLL1, PHACTR2, ACSL5, PTK2, CEACAM5, GNAS, DPYSL3, EIF1AY, PDGFRA, GCH1, GAPDH, FAM3C, DCN, MARCKSL1, H2AX, BTBD3, CCL19, SDC2, MXRA8, TPD52, SERPINI1,
PTP4A3, MAP3K5, RAB25, KCNS3, REG1B, AKR7A3, TFF3, GNG10, DPYSL2, RGS5, CPE, ISL1, SPOCK1, SEC23A, MRPL12, PMP22, REG1A, RHOBTB3, PPP3CA, HDAC1, CCNB1, PDLIM3, STK39, RUFY3, HMGB2,
FBLN1, ENPP1, SIDT2, MYH11, ANP32E, PLN, NPY, IMPA2, CBX1, ABCA2, PDZRN3, SKP2, RAPGEF5, DMBT1, HPGD, TIMP3, PAX6, LGR5, CASP10, COL10A1, PLXNC1, CDC20, RPS6KA5, FGFR3, TBX3,
RAD21, ADAMDEC1, PTTG1, CDC45, PRDX4, TMSB15A, SREBF1, IDO1, CCDC92, HSD17B2, SLC37A4, IGFBP5, LMO3, ST18, SLC16A6, AMD1, SPINK2, HOXC6, DEK, DDAH1, SCD, RPS5, PLOD2, PROM1, COLEC12,
ANGPTL2, COMP, HMGB3, CLDN4, NR2F1, TYMS, SLC29A1, ESRP1, KCNJ2, TMEM158, EFNB2, ACKR3, FOXF1, LY6E, CHGA, POLE2, NUSAP1, SLCO4A1, SLC37A1, COL3A1, CCL8, CRIP1, EEF1A2, CILP, FGL2,
CYP26B1, LSS, MGST2, DUT, CLDN3, EPHB2, PSD3, NID2, ATP8A1, TMT1A, DVL1, ETS2, PPP1CC, KANK2, MYOC, CENPM, C2CD5, PHTF2, CD320, CRIP2, CTSK, ZWINT, PCSK1, RACGAP1, DNAJA3,
CHKB, SCGN, TMEM106B, SNX7, MRPS30, GRAMD4, COQ8A, ABHD17A, DICER1, PRSS3, MCM2, CLCA1, TPSAB1, SERPINF1, RANBP1, GRK5, ZDHHC11, FBXO2, ELN, LBR, AGPAT2, SEPTIN10, PAQR4, EFR3A, PRKAR1A,
HGSNAT, CPB1, VWA1, MCM6, SDF4, TMEM106C, DHFR, LAMP5, UFL1, PLXNA2, ELOVL6, REEP1, DGAT1, CDKN1C, PHF10, NRGN, FGFR1, FARP1, DLG3, DEFA6, PRELID3B, PRC1, TMEM165, DEFA5, AGR2,
CENPB, AURKB, ESPL1, AKT1, COPS4, KLHDC3, EPB41L4B, CADM1, GRHL2, LGR4, NSF, GCG, SEPTIN11, FBLN2, VDAC3, CDK2AP1, CD99, SPARCL1, ZBTB18, MTCL1, SMC4, GET1, PRSS1, CRLF1

Decreased expression (249):
XIC, SLPI, ANXA1, CA2, TFPI2, ALOX5AP, DEFB1, HTRA1, CARMIL1, SCGB2A2, CSTA, MT1X, KRT14, LYPD1, LTF, BCAT1, S100A9, AQP3, IFI27, CXCL8, TGFBR2, BPGM, OXTR, RGCC, CCL20,
TNFAIP3, S100A11, SCGB2A1, FLRT3, ABCG2, SERPINB2, MS4A3, HAL, PITX3, PLAUR, GRB7, SLC22A4, SNCA, CLDN10, CYP4B1, CD9, CA12, ZYX, ANXA3, KRT7, CDH2, CRYAB, DHRS2, MAL, HSPA1A,
RELB, ARG1, RBM34, PLP1, S100P, CD59, BBOX1, FXYD5, BLVRB, CRK, CAV2, DDX11, LCN2, MFAP3L, MMP8, PI3, MT1HL1, SLC4A1, MMP10, CTSS, YPEL5, CDKN1A, PTHLH, TREM1, TUBB2A,
WT1, ITGAM, PRKCQ, LEPROT, CXCL5, PDZK1IP1, CEACAM8, TACSTD2, GPM6B, S100A8, GLOD4, ITGB3, CTSD, DEFA4, EMX2, HBD, SLC7A11, IRS2, ITGA3, SRGN, HP, LGALS3, PSMB8, FHOD3, PRTN3,
SP100, NCF2, ASAP1, LITAF, KLF7, AHSP, KRT5, ASS1, BIRC3, HCLS1, ALAS2, PRKCA, CYBB, PMAIP1, LCP1, PPP1R15A, CD53, TARP, PIK3CD, ANO10, NOD2, ARHGDIB, KRT15, KCTD12, PTPRZ1,
RNASET2, RSL1D1, TAPBP, KYNU, TNFSF10, ELANE, H2AC6, ABLIM1, SCGB1D2, VAMP8, LAMC2, CTTN, SERPINB8, OSMR, MAP1LC3B, FGF2, C5AR1, RGS20, DCBLD2, GALNT14, TARBP1, KLF6, IL7R, MAP9, ALDH3B1,
GAP43, MCL1, H2BC5, PDE4B, GRN, GYPC, SIRPA, S100A12, TRIM38, GADD45A, ZNF281, ETHE1, IFI44L, MPO, MMP7, CNOT4, LINC00623, CDC42SE1, CHIT1, ABHD5, TANK, GNA13, PSAT1, IL1B, MT1F,
FABP5, FAM107A, SPOCK2, MT1H, EIF5, DZIP1, ST6GAL1, MT1G, RNF167, GALNT6, TFRC, SCEL, DDIT3, ZBED2, TIGAR, LAMP3, CD3D, THBD, MYO5A, CCR7, TRIM22, CTSG, EPB42, RAB8B, CXCL1,
PDZD2, PTGES, ANXA2P2, BCL3, FOSL2, OLR1, LBH, ZNF195, TIMP4, EMC3, KRT17, PMP2, EDN1, ATF3, ZMAT3, TGM2, DIRAS3, SLC16A4, FGG, RIOK3, TCP11L1, TNFRSF12A, IRF9, LRRFIP1, MX1,
GSTP1, BAMBI, LAPTM5, RBMS1, WBP4, P4HA2, TNFAIP2, EIF5B, DNAJB1, SALL1, SLC2A5, CD1E, KIF5C, CNIH3, POLR2D, NEU1, MNDA, ARPC1B, MGLL, BRINP3, COG7, RUNX3, ID4, ARHGEF3

Link: https://ncbi.nlm.nih.gov/gene/171024
